Bithionol-59 mg/kg in Corn Oil-Rat-Kidney-1d
Rattus norvegicus, Enrichr library DrugMatrix

Set type: genes differentially expressed in rat or human cells and tissues after a compound
Resource: https://ntp.niehs.nih.gov/drugmatrix/

Up-regulated or higher (286):
Abhd17c, Abtb2, Acadvl, Acsl3, Acsl4, Acss2, Adi1, Adora3, Ahcy, Aif1, Akr7a3, Alpk3, Amfr, Anapc2, Apoe, Araf, Arfgef1, Asic3, Asxl1, Atp1b1, Atp5f1a, Baat, Banf1, Baz1b, Bdh2,
Bkgd, Brd2, Btg2, C1h11orf58, Calml4, Capn15, Ccni, Cd40, Cd63, Cd74, Cdc42, Cdhr5, Cdk5, Cdkn2c, Cdv3l1, Chd1l, Chd8, Chst10, Clcn1, Clybl, Cog4, Col4a1, Commd6, Comt, Cp,
Cpd, Crmp1, Cryab, Cryz, Csrp1, Ctsd, Cx3cl1, Cyp2e1, Dapk1, Depp1, Dus1l, Dusp2, Dusp3, Dusp7, Dynll1, Dyrk2, Ehhadh, Eif3h, Eif4a1, Eif4g2, Ephx1, Esd, F3, Faap24, Fars2,
Fastkd2, Fbln5, Fhl1, Fth1, Furin, Fxyd2, Fzd5, G0s2, Galnt11, Gc, Gclc, Gclm, Gdi2, Gem, Ghdc, Gk, Glb1, Gldc, Glod5, Glul, Glyatl2, Grhpr, Gsr, Gsta3, Gstp1,
Gstt3, Guk1, Hacl1, Hadh, Hao2, Hddc3, Herpud1, Hibadh, Hmga2, Hrg, Hsbp1, Hsd17b10, Hspa2, Hspa8, Iah1, Ibsp, Id3, Idi1, Ifrd1, Il33, Inhbe, Inmt, Ivns1abp, Jun, Kank1,
Katnbl1, Kcna2, Kiaa1191, Klc1, Kmo, Kti12, Lage3, Lmcd1, LOC103690178, LOC690109, Loxl1, Lrpap1, Lsm5, Lyz2, Maf, Mag, Mapt, Mccc1, Med1, Mgat3, Mlycd, Mmp2, Mpdz, Mrfap1, Mrps30,
Mrps5, Msrb1, Mtrf1l, Mtss1, Myh9, Nat8f3, Ndel1, Ndufa5, Ndufb11, Ndufb8, Nid2, Nit2, Nlgn2, Nomo1, Npc2, Nprl2, Nptxr, Nr1h4, Nrep, Odc1, Osgin1, Pabir1, Pah, Papss1, Paxx,
Pccb, Pck1, Pcsk7, Pdpk1, Pecr, Per1, Perp, Pip5k1c, Pkd2, Pklr, Plaat3, Plcg1, Pld2, Pmp22, Pold4, Popdc2, Ppargc1a, Ppp2cb, Ppp4r3a, Prlr, Prss8, Psma2, Ptcd3, Ptpa, Pum2,
Pxmp2, Pxmp4, Rai14, Rbm39, Rdh16, Ren, Rfk, RGD1564906, Rida, Rnasek, Rnf128, Rpl6, Rps19, Rps20, Rps5, Rrp7a, Sap18, Sars1, Scn4a, Sec23b, Septin4, Serping1, Serpini2, Sert1, Sertad2,
Shmt2, Sik1, Slain2, Slc14a1, Slc25a25, Slc25a30, Slc25a45, Slc29a3, Slc35b2, Slc3a1, Slc4a1, Slc7a12, Slpi, Smad5, Smc3, Snn, Snw1, Sod1, Spag9, Sparc, Spon2, Spp1, Srrm2, Ssna1, Suclg1,
Dst, Swi5, Tacr1, Taf4, Tagln, Tardbp, Tcea3, Tceal9, Tcp1, Tent4b, Tepsin, Thnsl2, Tle5, Tmem150a, Tmem252, Tmlhe, Tnf, Tns1, Tpd52l2, Txn1, Txnip, Ubald1, UGT1A6, Uqcrc2, Usp2,
Usp21, Usp5, Vamp2, Vdac2, Vipr1, Vps25, Vps51, Zc3h15-ps3, Zfp36l2, Zfp638, Zmynd8

Down-regulated or lower (314):
Atp5mc2, Rab11a, Ube2b, Coq7, Gucy1b2, Pgls, Actl6a, Tmem183a, Anapc11, Bri3, Igfbp5, Dnpep, Tuba1b, Rin2, Atp5po, Mtch2, Sephs1, Cyb5a, Mrps7, Ldha, Wdr12, Rbmx, Sptbn1, Eif2s1, Park7,
Ethe1, Pfdn5, Rpl39, Manba, Rps8, Snrpb, Klc4, Igfbp2, Acaa2, Map4k3, Dab2ip, Rps3a, Grn, Chchd3, Rpl10, Nudt16l1, Kgd4, Cdc50a, Ddx6, Arid2, Tdrd7, Uso1, Rab11b, Atp6v1c1, Ankmy2,
Psmd12, Csde1, Trappc1, Gbe1, Tmed2, Cycs, Gsta2, Tmem50a, Timm23, Pmpca, Ybx1, Txndc12, Rps15, Macroh2a1, HIAT1, Pdia3, Laptm4b, Tollip, Rps11, Snapin, Fbl, Uba2, Lamtor1, Apcs, Selenow,
Fahd2a, Zfp219, Pyroxd2, Fbxo22, Pttg1ip, Rps10, Lsm14a, Ppp3ca, Dcn, Atp5mc3, Slc16a1, Grpel1, Ephx2, Plekhb2, Abhd14b, Gatm, Rtl8a, Ldhal1, Fbp1, Mrpl28, Pom121, Pgam1, Zfand6, Uap1l1, Abcb10,
Slc38a3, RGD1561181, Atp5mc1, S100a4, Tmem218, Cyp4a8, Tgm2, Mgst1, Cisd1, Prph, Psmb4, Cox7b, Calb1, Naxe, Espn, Ces1c, Kmt5a, Psat1, Rbp1, Ybx3, Gpx3, Agrn, Calm2, Rpl10a, Dnttip2,
Ggh, Psmb7, Sptlc1, RT1-Da, Naxd, Tmem126a, Atp5f1c, Sub1, Psmd6, Bola3, Casr, Rpl23, Atp6ap2, Akt2, Itm2c, Epcam, Med20, Arpin, Cul3, Cmpk1, Arhgef12, Cops9, Exosc4, Ldhb, Rack1,
Bckdhb, Canx, Slc19a1, Alas2, Ppa1, Tubb4b, Umod, Acadl, Psma5, Lamp2, Zfp524, Fibp, Pacc1, Ninj1, Kansl3, Ndufb7, Rpsa, Pnp, Vdac3, Slc2a5, Pdcd7, Sesn1, Uqcrh, Atp5f1d, Btf3,
Churc1, Tjp1, Psmb10, Cltc, Pgap6, Rpl32, Nsmaf, Mif, Plac8, RGD1565889, Pdcd6ip, Ltap1, Fam98a, C13h1orf115, Acadm, Mbd3, Dpp7, Kctd15, Tpt1, Cox5a, Retsat, Enpep, Zdhhc16, Psmb3, Rexo4,
Bmal1, Selenof, Wdfy1, Aadat, Mrpl15, Immt, Ndrg1, Rps17, Cfl1, Sumo3, Acat1, Pts, Lrp2, Rab17, Mpp1, Slc4a4, Dgkg, Sdf2l1, Nedd8, Dio1, Rbm8a, Wls, Tff3, Ube2r2, Akr1a1,
Acta2, Tfrc, Spp2, Eps8, Ezr, Xylb, Plpp3, Klf9, Mdh2, Phb2, Rab29, Palm2akap2, Eif5, Ammecr1l, Lamtor2, Bex3, C18h18orf32, Ndfip1, Prdx2, Bsg, Ubl3, Cstb, Ca2, Acyp1, Rbis,
Stip1, Cisd3, Prdx1, Mal2, C7h8orf82, Fbxw5, Ankrd13c, Rpp14, Echdc2, Rps6, Timm8a1, Psph, Use1, Hbp1, Cln6, Stard10, Gphra, Khk, Sdhb, Nnt, Atp6v1h, Klk1b3, Thada, Ddc, Slc25a3,
Cltrn, Ran, Slc22a2, Map3k12, Tmed10, Upb1, Mtarc2, Kifc1, Snrnp27, Egf, Rnf7, Cideb, Ccdc47, Mcrip2, Hsd11b2, Fmo1, Ssr2, Gatad1, Fam120a, Tmed7, Tagln2, Sod2, Tst, Hmgn1, Ncbp1,
Eif3g, LOC100125365, Mrpl17, Fundc1, Tmem256, Rpl21, Son, Sccpdh, RGD1565157, Cmbl, Cdh1, Fcgrt, Pgk1, Atp6v0b
